# BF-04-NQ13_10uM

Organism: Homo sapiens
Source: Harmonizome dataset NIBR DRUG-seq U2OS MoA Box Gene Expression Profiles
Set type: drug perturbation
Association: gene-drug perturbation associations by differential expression of gene following drug perturbation
Measurement: gene expression by RNA-seq

Dose=10uM, Benzoic acid 6,6-dimethyl-3-(1,1,4-trioxo-1,2,5-thiadiazolidin-2-yl)-5,6,7,8-tetrahydronaphthalen-2-yl ester (Novartis, 17751500)

Increased expression (11):
- KISS1 (KiSS-1 metastasis suppressor)
- ATP6V0B (ATPase H+ transporting V0 subunit b)
- CCNI (cyclin I)
- TIMP1 (TIMP metallopeptidase inhibitor 1)
- HDAC5 (histone deacetylase 5)
- TMEM256 (transmembrane protein 256)
- RPL18 (ribosomal protein L18)
- TGM2 (transglutaminase 2)
- ID3 (inhibitor of DNA binding 3)
- CD63 (CD63 molecule)
- ITGB5 (integrin subunit beta 5)

Decreased expression (9):
- TMSB4X (thymosin beta 4 X-linked)
- CCDC3 (coiled-coil domain containing 3)
- PROSER2 (proline and serine rich 2)
- NPPB (natriuretic peptide B)
- WDR6 (WD repeat domain 6)
- DNAAF5 (dynein axonemal assembly factor 5)
- PSMC2 (proteasome 26S subunit, ATPase 2)
- SNAPC1 (small nuclear RNA activating complex polypeptide 1)
- PRXL2B (peroxiredoxin like 2B)

Link: https://pubchem.ncbi.nlm.nih.gov/compound/17751500
